# CPC013 ASC 24H-s1216-10.0

Organism: Homo sapiens
Source: Enrichr library LINCS L1000 Chem Pert
Set type: genes differentially expressed after treatment with a drug or compound
Resource: https://clue.io/

Up-regulated or higher (145):
- ABHD2 (abhydrolase domain containing 2, acylglycerol lipase)
- ACAD8 (acyl-CoA dehydrogenase family member 8)
- ADAMTS7 (ADAM metallopeptidase with thrombospondin type 1 motif 7)
- ADCK2 (aarF domain containing kinase 2)
- ADCY9 (adenylate cyclase 9)
- ADRA1A (adrenoceptor alpha 1A)
- AHNAK (AHNAK nucleoprotein)
- AKT1 (AKT serine/threonine kinase 1)
- APMAP (adipocyte plasma membrane associated protein)
- ARHGAP19 (Rho GTPase activating protein 19)
- ARHGAP22 (Rho GTPase activating protein 22)
- ARHGAP33 (Rho GTPase activating protein 33)
- ATP5F1D (ATP synthase F1 subunit delta)
- ATP5MJ (ATP synthase membrane subunit j)
- ATP6V0A1 (ATPase H+ transporting V0 subunit a1)
- ATP8B2 (ATPase phospholipid transporting 8B2)
- ATXN2L (ataxin 2 like)
- BBX (BBX high mobility group box domain containing)
- BCL7C (BAF chromatin remodeling complex subunit BCL7C)
- C11orf71 (chromosome 11 open reading frame 71)
- CACNA1I (calcium voltage-gated channel subunit alpha1 I)
- CADM4 (cell adhesion molecule 4)
- CALHM2 (calcium homeostasis modulator family member 2)
- CALU (calumenin)
- CAND1 (cullin associated and neddylation dissociated 1)
- CAPG (capping actin protein, gelsolin like)
- CAPN10 (calpain 10)
- CAPZA2 (capping actin protein of muscle Z-line subunit alpha 2)
- CAST (calpastatin)
- CBLB (Cbl proto-oncogene B)
- CCDC59 (coiled-coil domain containing 59)
- CCND2 (cyclin D2)
- CDC14A (cell division cycle 14A)
- CDC14B (cell division cycle 14B)
- CDKL3 (cyclin dependent kinase like 3)
- CDKN2D (cyclin dependent kinase inhibitor 2D)
- CEP72 (centrosomal protein 72)
- COX7C (cytochrome c oxidase subunit 7C)
- CPA2 (carboxypeptidase A2)
- CROCCP3 (CROCC pseudogene 3)
- CYP2R1 (cytochrome P450 family 2 subfamily R member 1)
- DICER1 (dicer 1, ribonuclease III)
- ECPAS (Ecm29 proteasome adaptor and scaffold)
- EIF3M (eukaryotic translation initiation factor 3 subunit M)
- EIF5A (eukaryotic translation initiation factor 5A)
- ENDOU (endonuclease, poly(U) specific)
- ENPP1 (ectonucleotide pyrophosphatase/phosphodiesterase 1)
- EPHX2 (epoxide hydrolase 2)
- ERBIN (erbb2 interacting protein)
- EZR (ezrin)
- FAM234B (family with sequence similarity 234 member B)
- FERMT2 (FERM domain containing kindlin 2)
- GM2A (ganglioside GM2 activator)
- GTF2E2 (general transcription factor IIE subunit 2)
- GYG2 (glycogenin 2)
- H2BC8 (H2B clustered histone 8)
- HAX1 (HCLS1 associated protein X-1)
- HBB (hemoglobin subunit beta)
- HLA-DRA (major histocompatibility complex, class II, DR alpha)
- HNMT (histamine N-methyltransferase)
- HNRNPA3 (heterogeneous nuclear ribonucleoprotein A3)
- HNRNPR (heterogeneous nuclear ribonucleoprotein R)
- HOXA11 (homeobox A11)
- HSPG2 (heparan sulfate proteoglycan 2)
- HUNK (hormonally up-regulated Neu-associated kinase)
- HUS1 (HUS1 checkpoint clamp component)
- IBTK (inhibitor of Bruton tyrosine kinase)
- IDH3G (isocitrate dehydrogenase (NAD(+)) 3 non-catalytic subunit gamma)
- IER3 (immediate early response 3)
- IL16 (interleukin 16)
- IPO7 (importin 7)
- ITGA2B (integrin subunit alpha 2b)
- ITGB4 (integrin subunit beta 4)
- ITGB5 (integrin subunit beta 5)
- JUN (Jun proto-oncogene, AP-1 transcription factor subunit)
- KIF1C (kinesin family member 1C)
- KLK13 (kallikrein related peptidase 13)
- LDB3 (LIM domain binding 3)
- LMX1B (LIM homeobox transcription factor 1 beta)
- LOX (lysyl oxidase)
- LRTM1 (leucine rich repeat transmembrane protein 1)
- MAP2K2 (mitogen-activated protein kinase kinase 2)
- MEIS3P1 (Meis homeobox 3 pseudogene 1)
- MFNG (MFNG O-fucosylpeptide 3-beta-N-acetylglucosaminyltransferase)
- MIS18A (MIS18 kinetochore protein A)
- MPP3 (MAGUK p55 scaffold protein 3)
- MSX1 (msh homeobox 1)
- MT1G (metallothionein 1G)
- MTMR7 (myotubularin related protein 7)
- NBR1 (NBR1 autophagy cargo receptor)
- NCAPD2 (non-SMC condensin I complex subunit D2)
- NCR3 (natural cytotoxicity triggering receptor 3)
- NOS2 (nitric oxide synthase 2)
- NOX4 (NADPH oxidase 4)
- NOX5 (NADPH oxidase 5)
- NPAT (nuclear protein, coactivator of histone transcription)
- NR0B1 (nuclear receptor subfamily 0 group B member 1)
- NR4A2 (nuclear receptor subfamily 4 group A member 2)
- NRXN2 (neurexin 2)
- NTRK2 (neurotrophic receptor tyrosine kinase 2)
- NUCB1 (nucleobindin 1)
- OAZ2 (ornithine decarboxylase antizyme 2)
- OLFML2B (olfactomedin like 2B)
- OR1D2 (olfactory receptor family 1 subfamily D member 2)
- OR2W1 (olfactory receptor family 2 subfamily W member 1)
- OR7C1 (olfactory receptor family 7 subfamily C member 1)
- PDE4DIP (phosphodiesterase 4D interacting protein)
- PKLR (pyruvate kinase L/R)
- PLSCR2 (phospholipid scramblase 2)
- PLXNB2 (plexin B2)
- PNMA2 (PNMA family member 2)
- PPAN (peter pan homolog)
- PPFIBP2 (PPFIB scaffold protein 2)
- PPIA (peptidylprolyl isomerase A)
- PRCP (prolylcarboxypeptidase)
- PRDM16 (PR/SET domain 16)
- PRDM2 (PR/SET domain 2)
- PRL (prolactin)
- PTMA (prothymosin alpha)
- PTPN21 (protein tyrosine phosphatase non-receptor type 21)
- PTPN22 (protein tyrosine phosphatase non-receptor type 22)
- PUS7L (pseudouridine synthase 7 like)
- RAB3GAP2 (RAB3 GTPase activating non-catalytic protein subunit 2)
- REEP4 (receptor accessory protein 4)
- RENBP (renin binding protein)
- RETREG2 (reticulophagy regulator family member 2)
- RETSAT (retinol saturase)
- ST8SIA3 (ST8 alpha-N-acetyl-neuraminide alpha-2,8-sialyltransferase 3)
- TBXA2R (thromboxane A2 receptor)
- TCF12 (transcription factor 12)
- TCFL5 (transcription factor like 5)
- TM4SF1 (transmembrane 4 L six family member 1)
- VARS1 (valyl-tRNA synthetase 1)
- WASHC3 (WASH complex subunit 3)
- WDR59 (WD repeat domain 59)
- WFDC8 (WAP four-disulfide core domain 8)
- WNT7A (Wnt family member 7A)
- WSB2 (WD repeat and SOCS box containing 2)
- ZFAND5 (zinc finger AN1-type containing 5)
- ZNF132 (zinc finger protein 132)
- ZNF365 (zinc finger protein 365)
- ZNRF4 (zinc and ring finger 4)
- ZP2 (zona pellucida glycoprotein 2)
- ZZEF1 (zinc finger ZZ-type and EF-hand domain containing 1)
- ZZZ3 (zinc finger ZZ-type containing 3)

Down-regulated or lower (121):
- FAM184A (family with sequence similarity 184 member A)
- SDHB (succinate dehydrogenase complex iron sulfur subunit B)
- CENPM (centromere protein M)
- BCR (BCR activator of RhoGEF and GTPase)
- CLN3 (CLN3 lysosomal/endosomal transmembrane protein, battenin)
- CRB1 (crumbs cell polarity complex component 1)
- MRPS2 (mitochondrial ribosomal protein S2)
- APBB2 (amyloid beta precursor protein binding family B member 2)
- EML3 (EMAP like 3)
- TRIM13 (tripartite motif containing 13)
- PAK4 (p21 (RAC1) activated kinase 4)
- ATXN7L1 (ataxin 7 like 1)
- CAPRIN1 (cell cycle associated protein 1)
- PRR7 (proline rich 7, synaptic)
- HFE (homeostatic iron regulator)
- EGR1 (early growth response 1)
- BRD4 (bromodomain containing 4)
- LRP10 (LDL receptor related protein 10)
- MFSD1 (major facilitator superfamily domain containing 1)
- DCTN5 (dynactin subunit 5)
- CDK6 (cyclin dependent kinase 6)
- FOXG1 (forkhead box G1)
- ZNF83 (zinc finger protein 83)
- CD69 (CD69 molecule)
- MUC1 (mucin 1, cell surface associated)
- CAPNS1 (calpain small subunit 1)
- ZNF821 (zinc finger protein 821)
- EDNRB (endothelin receptor type B)
- PTK2B (protein tyrosine kinase 2 beta)
- UFM1 (ubiquitin fold modifier 1)
- USP14 (ubiquitin specific peptidase 14)
- SORBS3 (sorbin and SH3 domain containing 3)
- AAK1 (AP2 associated kinase 1)
- AKAP13 (A-kinase anchoring protein 13)
- RAB11B (RAB11B, member RAS oncogene family)
- FBXW7 (F-box and WD repeat domain containing 7)
- EIF4EBP1 (eukaryotic translation initiation factor 4E binding protein 1)
- DMPK (DM1 protein kinase)
- AKT3 (AKT serine/threonine kinase 3)
- HDAC6 (histone deacetylase 6)
- NPRL2 (NPR2 like, GATOR1 complex subunit)
- HIKESHI (heat shock protein nuclear import factor hikeshi)
- AUP1 (AUP1 lipid droplet regulating VLDL assembly factor)
- JADE2 (jade family PHD finger 2)
- TMEM258 (transmembrane protein 258)
- KPLCE (KPRP N-terminal and LCE C-terminal like protein)
- C2CD2 (C2 calcium dependent domain containing 2)
- ALMS1 (ALMS1 centrosome and basal body associated protein)
- CLEC4M (C-type lectin domain family 4 member M)
- AGPAT4 (1-acylglycerol-3-phosphate O-acyltransferase 4)
- ASPH (aspartate beta-hydroxylase)
- CDC14B (cell division cycle 14B)
- ITFG2 (integrin alpha FG-GAP repeat containing 2)
- AMDHD2 (amidohydrolase domain containing 2)
- CD33 (CD33 molecule)
- LGI1 (leucine rich glioma inactivated 1)
- SGCB (sarcoglycan beta)
- CEP83 (centrosomal protein 83)
- PAX8 (paired box 8)
- HPRT1 (hypoxanthine phosphoribosyltransferase 1)
- TBP (TATA-box binding protein)
- IFNA2 (interferon alpha 2)
- CENPC (centromere protein C)
- ALOX5 (arachidonate 5-lipoxygenase)
- CD81 (CD81 molecule)
- CEP85 (centrosomal protein 85)
- EPX (eosinophil peroxidase)
- ADM (adrenomedullin)
- ACTN4 (actinin alpha 4)
- SLC25A14 (solute carrier family 25 member 14)
- ATP9A (ATPase phospholipid transporting 9A)
- ADH5 (alcohol dehydrogenase 5 (class III), chi polypeptide)
- PSMD2 (proteasome 26S subunit ubiquitin receptor, non-ATPase 2)
- SMNDC1 (survival motor neuron domain containing 1)
- COL8A1 (collagen type VIII alpha 1 chain)
- NRF1 (nuclear respiratory factor 1)
- SCP2 (sterol carrier protein 2)
- CEBPE (CCAAT enhancer binding protein epsilon)
- XPNPEP2 (X-prolyl aminopeptidase 2)
- HDC (histidine decarboxylase)
- DUX1 (double homeobox 1)
- IGFBP3 (insulin like growth factor binding protein 3)
- EPHB3 (EPH receptor B3)
- CASP6 (caspase 6)
- AFF1 (ALF transcription elongation factor 1)
- GTF2H5 (general transcription factor IIH subunit 5)
- GRB10 (growth factor receptor bound protein 10)
- RSRP1 (arginine and serine rich protein 1)
- AMT (aminomethyltransferase)
- DIAPH1 (diaphanous related formin 1)
- CLASRP (CLK4 associating serine/arginine rich protein)
- DHRS7 (dehydrogenase/reductase 7)
- DDX19A (DEAD-box helicase 19A)
- ANKRD12 (ankyrin repeat domain 12)
- APOE (apolipoprotein E)
- ELAVL1 (ELAV like RNA binding protein 1)
- EVA1B (eva-1 homolog B)
- AGK (acylglycerol kinase)
- GYS1 (glycogen synthase 1)
- RTN2 (reticulon 2)
- HSPB1 (heat shock protein family B (small) member 1)
- DYNC2LI1 (dynein cytoplasmic 2 light intermediate chain 1)
- CROCC (ciliary rootlet coiled-coil, rootletin)
- METRN (meteorin, glial cell differentiation regulator)
- ICAM3 (intercellular adhesion molecule 3)
- ADAMTS2 (ADAM metallopeptidase with thrombospondin type 1 motif 2)
- CASKIN2 (CASK interacting protein 2)
- FAM163A (family with sequence similarity 163 member A)
- CSPG5 (chondroitin sulfate proteoglycan 5)
- FBXO11 (F-box protein 11)
- MAMLD1 (mastermind like domain containing 1)
- BAD (BCL2 associated agonist of cell death)
- GGCX (gamma-glutamyl carboxylase)
- ASAP3 (ArfGAP with SH3 domain, ankyrin repeat and PH domain 3)
- BCAT2 (branched chain amino acid transaminase 2)
- PIK3CA (phosphatidylinositol-4,5-bisphosphate 3-kinase catalytic subunit alpha)
- ZNF862 (zinc finger protein 862)
- TXNL4B (thioredoxin like 4B)
- ARHGAP15 (Rho GTPase activating protein 15)
- BFAR (bifunctional apoptosis regulator)
- BCS1L (BCS1 ubiquinol-cytochrome c reductase complex chaperone)
